# Increased/decreased drug resistance in NALM-6, cerivastatin 150.0 nM

Organism: Homo sapiens
Source: BioGRID ORCS
Library: Extended Knockout Library (EKO) (CRISPRn, knockout, Cas9)
Format: Pool, positive and negative selection
Genes scored: 19025
Analysis: RANKS
Hit criterion: Score.3 (FDR) < 0.05
Study: Krosl J (2022), PMID 34731885

Hit genes with a negative RANKS score show increased statin sensitivity|Hit genes with a positive RANKS score show decreased statin sensitivity

Hits (216):
SREBF2, UNC50, SPRING1, SCAP, RAB1B, ACAT2, SLC10A7, YPEL5, ENTPD4, MBTPS2, RIC1, USO1, RAB1A, MCTS1, SLC39A9, SEC31A, PITPNB, MBTPS1, COG7, SLC35E1, NADK, OTUB1, ARL1, RABGGTA, CARM1,
ATP8B2, TCF4, GOLGA2, COG6, SQLE, MTMR6, ATP2B1, COG5, RING1, PABIR1, GGPS1, ABCG1, SEC63, CCM2, DPAGT1, CDC42, GSK3B, TBC1D20, RHOA, SEC23B, TMC2, DENR, GOLT1B, RGP1, RAB6A,
MARK2, WDR26, DPH1, COG2, PTEN, DNAJC8, ARMH3, GCC1, CTCF, GPR107, ZNF296, UBE2E1, ZMYM3, SLMAP, HNRNPH1, TBC1D23, RABGGTB, CDK2, TLNRD1, GET1, FLII, IRF2, PCYT1A, PRRC2C, ARFRP1,
ATL2, PDCD6IP, ALG5, SCYL1, HMGCS1, IQGAP1, LPCAT1, TMEM230, PPP6R1, TMEM263, PPP6C, CNOT2, EDF1, PPCS, PA2G4, BACH2, NUDC, OR4D2, DGAT1, MTF2, NR1H2, ZNF148, CDC50A, TRAPPC13, AKAP9,
NCEH1, PCGF1, TRAPPC3, VKORC1L1, RBM38, DNAJC24, CYB561D2, SPMAP2, MATR3, TSC2, CHMP7, GET4, JMJD6, TSC1, RETN, MAP2K5, UBE2G2, CNBP, SPAG7, LCOR, OGA, AMD1, CKS2, EBAG9, RNF146,
TXNIP, UBE2J2, BEND3, PPP4R3A, OXSM, FBXO11, MED13L, L1TD1, SLC30A6, AUP1, PCBP2, FLI1, NFRKB, ACSL4, EMC4, AK6, SEPHS1, TAF1, AGPAT1, LIPA, PEX7, AGPS, CARNMT1, PDCD5, PEX10,
INTS14, INTS12, KMT2B, SLC7A1, PKNOX1, GCH1, ZNF668, ASXL3, KLF16, EMC8, FUBP1, HNRNPA0, UCHL5, TTC14, PHF20, PEX19, HLCS, ANKRD50, ACAA1, CLK3, PEX14, PEX5, RMND5A, GID4, SLC30A5,
NSD1, BRD2, PTPN1, PEX26, PANK4, PEX13, PEX2, TFAP4, INSIG1, CREBBP, INO80C, PEX6, RER1, RPRD1B, BPTF, EIF4A1, RAB7A, PEX16, UBE2H, SREBF1, MAEA, PEX12, PEX1, PEX3, ACTR5,
HSD17B12, MKLN1, INTS15, PIH1D1, INTS13, INTS10, ACSL3, ARMC8, ACACA, FAF2, HSP90B1, HMGCL, FDFT1, LDLR, ABCD3, LDLRAP1

Cells: NALM-6 (Pre-B Acute Lymphoblastic Leukemia Cell Line)
Setup: Drug Exposure, 8 Days, cerivastatin 150.0 nM
Phenotype: response to chemicals
